Organism: Homo sapiens
Source: Enrichr library Diabetes Perturbations GEO 2022
Set type: genes differentially expressed in disease samples or models against controls
Resource: https://appyters.maayanlab.cloud/#/Gene_Expression_T2D_Signatures

Up-regulated or higher (226):
ABCA4, ABCA9, ABCG1, ACTC1, ACTN2, ADAMTS18, ADAP1, ADGRD1, ADGRF4, ADM2, ADORA2A, ALDOC, AMIGO2, ANKRD1, APOA1, ARHGAP9, B4GALNT3, BAMBI, BEST1, BEX1, BEX2, BHLHA15, BMP6, BST2, C1QTNF1,
C3, CA9, CACNA1H, CACNG7, CADM3, CALB2, CCL11, CCL2, CCL20, CCL7, CD14, CD1D, CD200, CDH13, CDH2, CDH5, CDRT4, CEMIP, CEMP1, CETP, CFB, CHAC1, CHST1, CIMAP1B, CKMT2,
CLDN1, CLDN14, CLEC18B, COL4A3, COL4A4, COXFA4L2, CP, CSF2RB, CSF3, CSGALNACT1, CTH, CXCL1, CXCL2, CXCL3, CXCL5, CXCL6, CXCL8, CXCR5, DACT1, DAW1, DDIT3, DDIT4, DNAJB9, DPYSL4, DRD4,
DUSP4, DUSP8, EDN1, EFNA1, EGFL7, EGR2, ELF3, F11R, FCGBP, FGF11, FOXA2, FRAS1, GATA4, GCH1, GDF15, GJA5, GNG7, GPR146, GPRC5B, GPRC5C, GUCY1A2, HAND2, HES4, HES6, HEY1,
HID1, HKDC1, HLA-F, ICAM1, ICOSLG, IER3, IGFBP7, IL11, IL18R1, IL1A, IL1B, IL23A, IL24, IL32, IL33R, IL36B, IL36RN, IL6, INHBE, ISL2, ISM2, ITGA11, KCTD16, KDR, KLHDC7B,
KRT18, LAMP3, LCNL1, LFNG, LGR5, LIF, LIPG, LYPD1, MAGEL2, MLC1, MOV10L1, MSC, MYCT1, MYH13, MYH4, MYH6, MYH7, MYL2, MYL3, MYOZ2, NFKBIZ, NGF, NKX2-5, NOVA2, NPIPB15,
NPPB, NPTX2, NRCAM, NTRK3, NUAK2, NXPH4, OLAH, OSCAR, P2RX1, PAPPA, PAPPA2, PARM1, PCDH1, PCDHB15, PCED1B, PCSK9, PDE10A, PDGFD, PDZK1IP1, PKP2, PMEPA1, POU2F2, PPP4R4, PSAT1, PTGDS,
PTGS2, PTPRB, PTPRN, PTX3, RAB39B, RBP1, RHPN1, SAA1, SCG2, SCRG1, SELP, SERPINA3, SEZ6L2, SFRP4, SGCA, SGCG, SH3BGR, SLC1A4, SLC22A3, SLC6A9, SLC7A11, SLC7A2, SLC7A5, SLCO4C1, SLIT3,
SOD2, SOX17, SULF2, SULT1E1, TAC1, TBX20, TENM2, TFAP2A, TGFB2, TINAGL1, TMEM132A, TMEM178B, TMEM59L, TNFAIP6, TNFSF14, TNNI3, TREM1, TRIB3, TRPM3, TSPAN8, UNC5B, VEGFA, VIPR1, VTN, VWA5B2,
XPNPEP2

Gene set: GSE144274 Healthy-vs-IPAH Hs Muscle
Study: GSE144274
